Gene set: AC-90-GY03_10uM
Species: Homo sapiens
Database: Harmonizome dataset NIBR DRUG-seq U2OS MoA Box Gene Expression Profiles
Description: Dose=10uM (Novartis)
Set type: drug perturbation
Association: gene-drug perturbation associations by differential expression of gene following drug perturbation
Measurement: gene expression by RNA-seq

Increased expression (24):
- IL18 (interleukin 18)
- HSD17B10 (hydroxysteroid 17-beta dehydrogenase 10)
- ROMO1 (reactive oxygen species modulator 1)
- NDUFA11 (NADH:ubiquinone oxidoreductase subunit A11)
- NDUFB7 (NADH:ubiquinone oxidoreductase subunit B7)
- C19orf33 (chromosome 19 open reading frame 33)
- FAU (FAU ubiquitin like and ribosomal protein S30 fusion)
- RPL37A (ribosomal protein L37a)
- RPL18A (ribosomal protein L18a)
- MYL6 (myosin light chain 6)
- LGALS1 (galectin 1)
- COX8A (cytochrome c oxidase subunit 8A)
- BLVRB (biliverdin reductase B)
- RPS5 (ribosomal protein S5)
- RPL28 (ribosomal protein L28)
- RUVBL2 (RuvB like AAA ATPase 2)
- CDC20 (cell division cycle 20)
- NDUFB10 (NADH:ubiquinone oxidoreductase subunit B10)
- ECI1 (enoyl-CoA delta isomerase 1)
- IFITM3 (interferon induced transmembrane protein 3)
- GADD45GIP1 (GADD45G interacting protein 1)
- SSR4 (signal sequence receptor subunit 4)
- PSMB6 (proteasome 20S subunit beta 6)
- RPS15 (ribosomal protein S15)

Decreased expression (12):
- RHPN2 (rhophilin Rho GTPase binding protein 2)
- TBC1D2 (TBC1 domain family member 2)
- SPARC (secreted protein acidic and cysteine rich)
- MAPK9 (mitogen-activated protein kinase 9)
- HSPA1B (heat shock protein family A (Hsp70) member 1B)
- SREBF1 (sterol regulatory element binding transcription factor 1)
- CNNM2 (cyclin and CBS domain divalent metal cation transport mediator 2)
- USP30 (ubiquitin specific peptidase 30)
- HLA-B (major histocompatibility complex, class I, B)
- MCCC2 (methylcrotonyl-CoA carboxylase subunit 2)
- MUC4 (mucin 4, cell surface associated)
- NFKBIZ (NFKB inhibitor zeta)
